Organism: Homo sapiens
Source: Harmonizome dataset NIBR DRUG-seq U2OS MoA Box Gene Expression Profiles
Set type: drug perturbation
Association: gene-drug perturbation associations by differential expression of gene following drug perturbation
Measurement: gene expression by RNA-seq

Increased expression (2):
- RPS14 (ribosomal protein S14)
- PPDPF (pancreatic progenitor cell differentiation and proliferation factor)

Gene list: AB-25-MR13_0.1uM
Dose=0.1uM, 5-(5-Methoxypyridin-3-Yl)-3-Methyl-8-[(Piperidin-4-Yl)amino]-1,2-Dihydro-1,7-Naphthyridin-2-One, ATAD2 inhibitor targeting ATAD2 (Novartis, 91820725)
Link: https://pubchem.ncbi.nlm.nih.gov/compound/91820725
